Set: BRD-K46141002
Species: Homo sapiens
Database: Harmonizome dataset LINCS L1000 CMAP Chemical Perturbation Consensus Signatures
Set type: small molecule perturbation
Association: gene-small molecule associations by differential expression of gene following small molecule perturbation
Measurement: gene expression by L1000 assay

Increased expression (214):
ATF5, MGST2, CD320, ZBTB24, PGLS, SFMBT1, DIO2, NR2F6, AKR7A2, ZNF185, GRIA4, SFN, ANKRD26, EPHB4, TBL1X, IL7R, ALOX12, PKIG, TYRP1, ALOX15B, CFAP410, RAB8A, NEK4, CLIC3, TRIM8,
MARCKSL1, CAMK1, DROSHA, MAZ, CHMP4A, LHX1, USP19, MZT2A, CNDP2, VCX2, NQO1, VPREB3, JMJD7, CPLANE1, CDK16, IL1RN, ZNF419, RHOF, BARD1, EGOT, TTLL5, OCA2, CDC45, SLC68A1, GPR143,
MAPK7, WFDC1, PNPLA4, PDXK, BST2, MRPS2, FGFR3, KYNU, ZBTB20, SMPD2, GM2A, SCAND1, NOP14, MLH3, ARMC9, ZNF512B, LSM4, TPSAB1, ARAP2, MX2, HTR1D, APEH, TEX264, ZNF148, KRT8,
ARF5, DUOX2, NECAB3, KRT4, SLC45A2, TRIP13, FAM53B, DYNLRB1, CANT1, MLANA, DXO, BRD3, FRAT1, AAGAB, ROBO1, SMAD2, NXN, SPOCK2, CD86, LLPH, CTPS2, BDNF, NUCKS1, AGRN, BRD9,
DALRD3, EPOR, CDC42EP4, FBXL7, ADGRE3, EPS15L1, ATP9B, BBOF1, ZNF134, SSH3, TAX1BP3, PPDPF, HMG20B, TYR, SPAG11B, RBM47, RANBP17, TRAPPC14, TRIM16, WDR25, SNAPC2, APRT, KIF5C, ZHX2, SULT2B1,
PEX10, CCR6, CASP5, PGAP2, RHOC, ATP5MC2, CASP1, SETD4, ZCCHC2, ADORA1, TMEM127, NLGN3, TEX41, UPK3A, FSTL4, PARN, MKRN3, PTK6, FBXW4P1, TSPAN4, DCLK2, ZFYVE9, FOXF2, CNNM3, LPCAT1,
CLDN4, COMMD4, AFP, VDAC1, PRKAR2A, CLEC4A, SCNN1D, POMZP3, CCR7, HHLA2, LYPD1, GFRA1, AP3S2, CLBA1, HCFC1R1, BIN3, EXOC3, TNFRSF14, BLVRA, GRTP1, TRAF3IP2, ABCC3, RNF187, TNN, EYA4,
SPX, RUFY1, CELSR3, C2CD5, NECTIN2, ZNF639, CLGN, NPAT, MAPK4, LGALS3BP, POP7, CRNN, ITGAX, MTG1, NDE1, SCAF4, NAGPA, TRHR, LEF1, BABAM1, TSKS, CLCF1, PTGES, AP2M1, NCKIPSD,
MTF2, TRIP10, FHIT, OCEL1, RANBP3, ZFP2, RETREG2, CLEC7A, GGPS1, VSIG10, WSCD1, COQ4, NBL1, VPS4A

Decreased expression (253):
LRPAP1 H2BC5 GLRX GADD45A DDX1 MYCN LGMN HTATSF1 NUCB2 SLC10A1 TMED10 NRG1 RAPGEF5 RAB33A ZNF215 EMILIN1 SLC22A1 AFM HAND1 PAK6 NTSR1 SPP2 ATP1B1 SPATA6L SCGB1D1
DHFR KIDINS220 SERPINB10 CRHBP MAN1A1 RPL6 CYP1A2 SNX7 GLS2 HOXA4 FAM163A TAC3 RPS15 SLC13A3 ART4 COMMD3 ITGA10 MASP2 RPS7 SLC1A1 APOF CRYAA PYCR1 KTN1 NR1I3
FGB BHMT RPS3A TAT CYP2D7 YWHAQ EIF3E ST3GAL6 UNC5C KDM8 SERPINA4 CNGA1 ADRA1D CLPX HBE1 IVNS1ABP GSTA1 UPB1 HSD17B6 TEX2 SEC61B DST CPN2 JAKMIP2 ASPA
KCNMB1 SDHB LOC730101 PGRMC1 UFC1 SLC27A5 RDH16 TUT4 KNG1 GCGR COPB1 PJA2 KCTD20 STEAP3 MCFD2 TNFSF15 DDX5 DUSP11 PDIA6 SLC43A1 CYP2B6 OR7A5 ACTN2 OTC TP53BP2
TNFAIP1 STK38L CWC25 RPL27 ANGPTL3 HAMP PDK1 UBE2G1 NRXN3 RUVBL1 RAD21 MBD4 HPS5 NSUN6 AMPD1 SIGLEC6 AKR1C4 FAM20B OGT CDKN1C MLEC LECT2 YWHAH PSMB6 ARCN1
RALYL PRDX4 SARDH SH3TC2 HAO2 GREM2 HGF RAC2 PROZ ARID3A GHITM RPL17 C8B OLFML3 ANO1 TLX2 SRPK1 KHK UNC5B PRAMEF10 HAO1 HAND2-AS1 KRT12 NDUFB6 FAM131B
HPGDS CYP3A4 RNF7 DLG2 SH3GL3 MAP1A HMGB3 CDH11 HDHD5 CYP2C9 AKR1D1 SERPING1 SIRT4 MCM2 AKAP9 MYL12A ACSM5 RIMS3 BMP6 ACKR5 MAN2A1 MBL2 SAA4 DSTN TBCB
UBXN7 PTPN11 CHST4 HOXA1 EPRS1 UNC93A EMC7 EDEM3 C6 CLIC4 BLCAP TCN2 DLK2 DEPTOR GGH PTCD3 EFHD1 MPO STARD8 PPP1CB PROM1 TM2D1 XKR8 RPS6KA2 DPYS
NAT2 CBL SEL1L CDKL1 FETUB SUCLG1 CYP2C8 PREB SYNE3 BCLAF1 SMTN MPC2 DERL1 SERINC1 GPR37 FEZF2 TAGLN3 BCHE PDCD5 LPIN1 GCNT1 APCS UBR2 FRMD8 ANKRD12
FUBP1 F12 MTMR8 GATM LARP4 KCNN3 MSTN SLC17A9 UBA2 STMN4 TENM1 SF3B1 PRSS12 ARID3B ABCA8 TET3 CALB1 CELP MORF4L2 NAA35 DUSP26 NTNG1 AK4 ACO2 TNFRSF10D
PDE4DIP VTCN1 FBXW7
